CRCGN015_MCF10A.WT.HP_24H:M16
Homo sapiens, Harmonizome dataset Carcinogenome Chemical Perturbation Carcinogenicity Signatures

cadmium chloride 100.3 um perturbation at 24 h in MCF10A.WT.HP (Carcinogenome)

Set type: small molecule perturbation
Association: gene-small molecule perturbation associations by differential expression of gene following small molecule perturbation
Measurement: gene expression by L1000 assay

Increased expression (1000):
UGDH, FCHO1, UBQLN2, SBDS, COL11A1, HMOX1, BAG3, TIMP2, DNAJB9, DNAJB1, INTS3, PTGS2, ADAT1, CLEC5A, FGFR4, NANOS3, NR1H2, PPP1R15A, ITFG1, EGF, ST3GAL5, HSPA6, NHLH1, GADD45B, FOS,
TSKU, FRS2, MC5R, RUBCNL, CBFA2T3, ETS1, ZNF550, GHR, NFKBIE, ARL4C, LGALS9C, SPIN2A, WRNIP1, NGRN, GPER1, E2F2, WDR7, PMAIP1, PAF1, SIX6, CAB39L, PFKFB3, AMBP, PPEF1, PALM,
ZNF350, OR1G1, ARID5B, LGMN, FTCD, TERT, STIMATE, ITIH4, CD101, ELMO1, WDR46, PACC1, IL1B, EFR3B, GPR50, STAT2, SCN3A, CLIP3, PRDM13, AJAP1, CRELD2, C5AR1, GPATCH2L, PROZ, FSHR,
COMP, COLEC10, AIPL1, MOCS1, SERPINA6, MSRA, RETN, RDH16, KIR3DL3, CLCN1, DNAH2, CRYGA, SULF1, FUT1, CRYBA4, GPR176, ARHGEF2, JCAD, ADCYAP1, FABP2, ZNF235, HABP2, TAS2R7, KRTAP2-3, BEST2,
LRRC15, PDGFRB, DNAI4, ACTL8, CDK3, IGFBP5, B4GALNT1, FFAR3, LAIR1, PTGIR, JUN, APOA2, COL5A3, ANGPTL2, ARHGAP33, FAABTP, OMD, ZNF154, PPARD, KCTD5, TAS2R8, NXF3, ENTREP2, NMBR, GPRC5D,
KIF5C, PHAF1, PHKG2, MYCT1, NHERF2, CD177, ART4, HOXA3, SART1, BTNL2, TRPM2, ZFR2, CNNM2, HRK, ABCA1, RNF128, MAGEL2, PLA2G2E, GPC1, TTYH1, SMG9, GNAT2, LYZL6, TBC1D17, TRIM46,
CCDC30, KIFC3, NOPCHAP1, CA4, CADM1, HTR1E, TNFSF18, TAC3, APOE, JHY, TGFB3, VTN, SIGLEC6, EPHB1, NDST3, OSGIN1, MAMLD1, PLA2G2F, G6PC2, ATP11B, IL33R, ZFP2, CAPN11, IL22, ZNF701,
SPAG4, OTOR, IFT22, FZD1, BMP8A, ADAM2, KALRN, PAX4, TDP2, RFX3, HIC1, HSPH1, TRPM6, NABP1, TNFRSF11A, C3AR1, ASGR2, NALF1, TAS2R3, ATG10, ID2, ZNF175, TAS2R16, SQSTM1, MS4A12,
NPHP1, ILRUN, RFPL3, HPSE, LIN37, UBE2L6, PEX5L, NEU3, SPHK2, IKBKB, ATOH1, CCL15, RBPJL, BMP4, CEP41, ZNF345, GNAT1, VN1R1, FETUB, HAO1, DOT1L, RASL11B, PYHIN1, SLC6A13, GABRB2,
CREB3L2, TXNL4B, SCN8A, SHISAL1, ICAM1, OR10H3, CPSF4, GPR63, PCDHGA1, PCDHB1, AOC2, HSPA1B, CEBPE, BRS3, HIVEP1, ZNF415, MAT1A, DGKI, ADAP2, GPD1, FOXL2, OPRK1, H1-2, AQP8, MMP9,
CACNA1C, ELAVL2, IL1R1, FEZF2, TPO, PLG, OSGIN2, TSNAXIP1, TRPV5, MMP11, SLC38A12, SNAI1, TRHDE, COL8A2, C5, SLC17A2, CRYBB1, NUCB1, SLC7A7, KIAA1549L, IFNA7, LPA, CHST1, COL6A2, CLDN14,
ALX4, ADAMTS13, IFNA10, ASGR1, MXRA5, ABHD4, PLAAT2, ELL, AFF3, KCNB1, PRDM9, DAGLA, NTN3, PRTN3, FOXH1, IMPG2, GRM6, FSHB, CCL7, RIPPLY3, PRAMEF13, TRIM36, POU6F1, H2AC6, NXPE4,
GABRA4, CAPN9, GPR162, DRD5, PRAMEF10, FAT1, MCHR1, ANGPTL3, SLC6A5, PCDHA9, KIF26B, NR1I3, ADAMTS6, NFATC4, MEF2C, RAP1GAP, RALYL, KIAA0319, ZNF665, KDM8, JADE3, PRKX, ST18, ZNF250, TBX6,
GNRH2, FGF23, PGPEP1, RAPGEF3, F2RL2, LGI2, PLAU, GPR12, TCEAL9, VGLL1, BSN, DRAP1, ZNF549, TACR3, THRB, CHRM2, ACAN, GHRH, ITGB3, ZNF613, RPS6KA6, TEK, EMILIN2, CA6, APOB,
KRT32, ANXA9, PCDHB8, NOTCH1, DNAH6, SLC9A3, LUC7L, NRCAM, INSL5, IL1RAPL2, ADAM18, AGPAT4, GPR45, OR10J1, ID3, KCNA1, IKZF4, CYP26A1, KIR2DL4, COL6A1, PSMC4, SCIN, C2CD2, HGFAC, SLC19A3,
ADAMTS2, FKRP, MACO1, CA5A, GDAP2, AFM, B3GALT1, P2RY4, NTNG2, CRX, GAL3ST4, BET1L, COL5A1, ZC4H2, ITIH2, GLT8D2, PTPN21, GJA4, LOC100996750, CLDN8, LIN7B, TULP2, MYCL, GRK3, SLC8A2,
TEX15, ALDH4A1, ONECUT1, PILRA, DOC2B, KLHL9, OR1D2, SEMA7A, BPI, SPSB1, KCNJ2, TLR7, H2BC17, GTPBP2, ROBO3, STC1, CPLX3, CYP4A11, CHST4, NXPH4, GRAP2, BICRA, LRRN2, SOCS2, GJB4,
NOTCH4, GRIN2A, TBXA2R, SOX2, MMP8, DUSP21, AMELY, RBP4, SHC2, SLC14A1, INHBC, ZG16, CIBAR1, MMP13, SLC1A4, MIER2, ZNF423, RAB3B, UNC93A, CD2AP, TAS2R4, ZNF234, INSRR, COPZ2, ADCYAP1R1,
TRMT2A, TRO, CYP4F11, ATF3, PSME3IP1, MC3R, SLC2A10, RRS1, RRH, CTRL, LRIG2, SHC3, HCN4, CABP5, SP4, PIP5K1C, QPCTL, TRHR, KCNJ4, EMX1, PAFAH1B1, CNOT3, FGF22, LOC107985101, INHBE,
HTR5A, GUCA2B, FHL2, SV2A, KRT36, SCN3B, TSHR, ZKSCAN3, ZNF586, TEX11, GRK1, EDEM1, ZNF287, SLC25A14, RSPH6A, NECAB2, POMC, SYT5, FPR3, DNAJA4, STYK1, AGRP, C2CD2L, ASCL3, LOXL1,
NCR1, ITIH1, DGKE, ZNF507, ABL2, UPK1A, P2RY6, CETN1, DYNC2H1, KCNJ5, ROM1, CACNA1F, ABCG4, KITLG, DLX2, ARC, C8G, PLGLB2, APCS, PAX8, CELSR1, CYP17A1, DOC2A, ACKR3, PPP1R2C,
OVOL3, MASP1, CNMD, RDH8, ETV3, DKK3, OPN1MW3, SIGLEC5, C1QL1, HYAL4, WDR62, KRT37, KRTAP1-3, LBP, CALB2, ICAM5, WNT3, ERN1, OR7C1, IFNW1, CASR, ADTRP, IFNA5, RASA3, AEBP1,
RGSL1, IFNAR1, ARMCX4, INHBA, HUNK, AMH, ADCY2, PIK3R5, RAB21, ULBP1, LUZP4, KCNJ14, EPX, CNKSR2, CYTH2, ZNF780A, TRIM13, PDE1B, ARHGEF7, ADAM30, ST8SIA2, ADAM11, ARPIN-AP3S2, APOH, ZXDB,
OMP, CCRL2, KRT83, FGF18, EVX1, NPC1L1, ANKRD44, GLRX, ZSCAN2, PTK2B, TEF, FGF5, CSH2, SH2D3C, TNFRSF10D, FGF8, CTXND1, RDH5, ZNF135, CYBB, LYN, H2BC21, CRHBP, OR3A3, BCL2L10,
SLC14A2, SLC5A4, MMP1, GDAP1, STMN3, PTPN1, KLHL1, ZIM2, TMEM158, CACNA1B, GSTA3, PCDH12, GJA9, OTUD7B, CACNG3, CCDC40, CHRM5, NPIPA6, NCF2, SPI1, CHST5, HNRNPC, ZNF668, STARD8, ANKS1B,
RAI2, HAO2, ZNF473, GNRHR, RTL10, KMT2D, MINAR1, TEX13A, ADH1A, SST, SPTBN5, HSD17B6, TMEM143, HINFP, NHLRC1, FSCN2, KIAA1614, LGALS13, GPR15, EMILIN1, MMP27, SLC39A7, RNASE12, GPR85, RASL10A,
CHRND, DMWD, MTMR10, SCN10A, VEGFA, MAST3, NT5E, FRY, ZNF331, GDPD3, CACNG1, HPX, C5AR2, SLC48A1, GP9, RAPGEF1, FAM107A, CBARP, GNB3, INSM1, THPO, TPSG1, MAPK8, OR2C1, CDH22,
AIRE, GABRG3, CUX2, MSR1, AVPR1B, CCKAR, CCDC9, OR12D3, OR1A1, TAS2R9, LILRB2, SAMD4B, FRMPD4, RCVRN, PSG2, KIAA0408, JAK2, SLC25A30, BUB1B, BRME1, ECM2, SLC4A5, CYP3A7-CYP3A51P, SSTR1, CD300C,
CYP2C8, SLC1A7, LRFN3, GRIN2B, SLC4A8, ZNF814, CHRNE, KIF17, APLP1, FRMD1, FLRT1, CTIF, LY6G6C, PF4V1, TIGD6, GDI1, YIPF3, VSX1, CFAP43, SMIM40, ZNF667, APOBR, OXSR1, NPVF, AMBN,
LINC02854, VEZT, DOCK4, MAPK8IP2, NTF3, CD83, PTPRN, UCMA, LOC128125814, OR12D2, TF, HSF1, DCX, ATRNL1, SPATA7, SCN4A, ACKR2, NPBWR2, PCDHB6, MUC1, RASAL1, KIR2DS4, TCEAL2, RIC3, MLLT11,
BARX1, HSFX2, OR2W1, TBX3, NFKBIL1, LOC102725023, OR2J3, CNN3, FRMPD1, FOXE3, PDZRN3, HYOU1, TLR8, ANKRD37, SLC12A3, TTPA, IKZF3, POFUT2, RHEX, NEUROG3, SRY, DNMT3A, AFF2, OR2H1, ZNF816,
PTPRS, AHSG, HTR3B, DDX25, APOA1, HTR1A, UBQLN3, FCAR, PRKCE, HOXB8, DRD4, STAG3, NCR2, FCGR2B, FBLN2, PRDM14, CHRNB4, COL11A2, GPR25, ZNF93, SLC15A3, ZNF254, BRSK2, UPK2, MS4A2,
GPR173, PI4K2A, CD200, TAL1, CSF1, SEC14L4, PLCL1, TIMM50, FCGBP, SLC2A14, GHSR, TMEM74B, RNF17, RGCC, TMEM259, SOX14, MBTD1, SLC6A12, ZNF682, OTC, KATNIP, GSDMB, ADAMTSL4, KCNV1, SPINT4,
DGKB, GHRHR, NR5A2, IAPP, TCIRG1, GFOD1, GYS2, PDGFRA, DUSP9, GALNS, HIF3A, CFHR3, FOXL1, ASXL3, OR5I1, PDCD1LG2, H2AC7, CFAP44, PDE12, NLRP2, CSDC2, TRIM49B, KDM6B, SLC30A4, MAGEH1,
RUNX1, KCNAB3, UCP1, ARSA, PFKFB1, NCAN, MOGAT3, INPP5K, TPST2, DOK5, RLBP1, PCDHGA10, MBD1, PDGFB, MADCAM1, ZNF157, IFT54, B3GALT5, HLX, ENTPD1, DIRAS2, CIDEA, NR5A1, NPAP1, ZZEF1,
GOLGA6B, ITM2C, NANOS1, ADAM23, EHMT1, PKNOX2, SCAMP5, ZNF91, UNC5B, TMLHE, PAX7, SCAI, DAND5, IKZF2, TUBA8, KIR3DL1, WNT5B, NR0B1, NOX3, GLI1, ZFPM2, PDE6H, TRPA1, COQ8B, NRL,
LOC124906280, ST3GAL1, GALR3, GUCY2F, APOL5, NEURL1, ZNF749, NR0B2, EFNB3, LZTR1, DAO, TAS2R13, GCGR, RAB30, H2AC4, PCDHGA11, C2CD3, SIGLEC7, LY6H, DMPK, SNX13, KRT35, SORCS3, KIF13A, NFKBIB,
IL9, OR1D4, RPE65, CASS4, IL26, ACSM3, BPHL, PBOV1, SLC16A8, OR2J2, TCP10L, LOC124907012, OR2B6, EXO5, SMR3A, PMFBP1, DNAAF8, KCNH1, BAIAP3, PPIL6, CLCA4, GJD3, POU6F2, LUZP2, LOC102724560,
ARMCX5-GPRASP2, TRIM10, CELSR3, FN3K, TBX4, DRP2, TDRD12, H1-3, PRR36, SPON1, CDADC1, CEP70, PRDM11, CLEC4M, PLEKHH3, ARHGAP35, EMC10, MSH4, IDH2, CSPP1, GOSR2, GH2, GRAPL, ZNF589, AIFM2,
LRRK1, PRH1-TAS2R14, DCC, MGAM2, ZBTB7C, CALY, NOVA2, LONRF3, EFHD1, DAB2, IRF7, OPN1SW, MTNR1A, PLEKHM1, TUB, MNDA, ATP2A3, PDE7B, LHB, KHDRBS2, CAMTA2, RNF25, KLK10, AGTR2, CDH9

Decreased expression (1000):
CRTAP, PCNA, DCK, MRPS2, HOXA5, PSMG1, PAFAH1B3, UQCR10, CD81, NUP133, ECD, CDC25B, CDC20, GALE, POLE2, MELK, GTPBP8, TIMM9, ASCC3, FBXO7, LBR, CCNB2, SUV39H1, SACM1L, LDHD,
ACOT9, ISOC1, CDK4, PSME1, C2CD5, NFKBIA, MCM3, MYC, FASTKD5, IARS2, STUB1, BLCAP, YTHDF2, PCBD1, NNT, FABP5, ALDH9A1, CD58, KIF14, RPP38, ADRB2, TSEN2, ADI1, DNTTIP2, ADO,
PGM1, INTS13, CCNA2, ADGRE5, SDHB, POLA1, ANXA7, AKR7A2, CD151, AKT1, HDAC2, CDK7, SESN1, TTC19, COG2, STMN1, ACTR10, HEATR1, S100A4, HOXA10, DDB2, JADE1, ST6GALNAC2, BACE2, GTF2A2,
TOP2A, DLGAP5, ALG6, TGFBR2, RPS6KA1, ABCE1, CBR3, LAGE3, KIF20A, PPA2, DDIT4, TXLNA, MRPS16, RPA3, CLPX, NDUFA1, MKRN2, RFC2, OXCT1, INPP1, B4GAT1, TOMM70, MRPL12, TMEM109, ZDHHC6,
TXNDC9, THOC7, THAP11, STAMBP, TSPAN3, MGST2, GGNBP2, ELOVL6, SLC25A46, ANXA2, UBE3C, USP1, MAT2A, TCERG1, PPP1R8, TFB2M, LRBA, MRPS7, NUP54, BLVRA, ICAM3, RSAD1, UBP1, PARP1, PRDX4,
KANSL2, DHX15, DERA, CDKN3, ERH, SUZ12, XPO1, PRPS2, CNPY2, GLB1, IMPDH2, JPT1, HSD17B10, H2AZ1, SNUPN, ETNK1, HOXA10-HOXA9, XPC, PYROXD1, IFITM2, SERPINB6, BST2, CCT7, ATP5IF1, CD320,
SPPL2A, CCT4, COA3, EIF3B, VAT1, UBB, TACC3, MLEC, CREG1, RAD51C, SLIRP, NUCKS1, CDC123, AFG3L2, XPO6, ASF1B, NIT2, MAP3K4, CPNE3, NLRP2B, PSMB8, POLR1A, OXSM, EXOSC9, RBBP7,
NPR2, NIPSNAP1, RPL36, DPH2, PPP2R2A, BCL7B, TRIAP1, FASTKD3, SMARCD2, ELAC2, RNPS1, SPDL1, NDUFC1, SIGMAR1, RBM23, LYPLA1, AMDHD2, ARPC1A, SNRPB, AXIN1, PMF1-BGLAP, CCNI, FLOT2, RPAP3, NCK2,
PCCB, DSG2, PPP1CA, GPD1L, RRAGA, UBR7, TP53, MICALL1, PPP2R3C, PPIC, TTK, TMEM11, KRR1, ORMDL2, ATP1A4, ANAPC5, ZNHIT3, ARFGAP2, GALNT11, RPRD2, CCNG1, AMZ2, ZZZ3, RACGAP1, CLTA,
ATP5MC1, SEC61A1, SAV1, PA2G4, TMEM187, SEMA4D, VTA1, RAI1, SRSF2, PTER, DCPS, BUD23, AP2M1, COQ2, PUF60, IFITM3, TM2D1, RPS27L, SLC37A4, BCAS3, TARBP1, PCMT1, CIRBP, TOP2B, GLOD4,
CCT3, MAD2L1, MRPL58, ATP1B1, SYPL1, TMEM134, GADD45GIP1, NIPSNAP2, SSNA1, CSK, MAP3K6, GRSF1, MRPL19, HMMR, HARS1, TXNIP, CKAP2, COASY, APOO, TRAPPC4, USP33, NELFB, DUS1L, PRC1, FAM53C,
PLS1, STOM, BLMH, RNPEP, SPG21, TMEM43, CDKN1B, STXBP3, ABCF3, KCTD3, TMED3, RPS4Y1, COQ3, MAPK1IP1L, TCFL5, NDUFB1, DHX29, UNC119B, UROS, AP5M1, LAMC1, NAT10, TATDN2, AAR2, STOML2,
PAXIP1, HDAC1, EPRS1, NPTN, LRRC47, SERBP1, PSMA3, ZBTB24, F8A2, GEMIN4, ARL6IP5, UQCRQ, HADH, CLTC, SS18L2, HMGN3, RUVBL1, DNM1L, PBK, ITGB3BP, RAN, MRFAP1L1, TMX1, CAMLG, NACC2,
DEPDC1, NLRP4, SCAF8, ZNF207, RDH11, PEBP1, NDUFB11, NUP85, UBE2E1, MBIP, ENOPH1, AIMP2, DCTD, CLOCK, SLC30A9, RPL36AL, SKIC8, SREK1, PSRC1, HAUS4, WDR83OS, PMPCA, ATMIN, EXOSC10, DBF4,
ANAPC1, RPS15A, XPNPEP1, SLC35F2, ATP5MJ, COMMD8, ARL4A, COX5A, MAGED1, SNRPA1, ACTR1B, CMC2, MRPS35, ALDOC, TMED1, NAA15, HMGN1, MOAP1, ANXA3, MICU2, POMK, MRPS17, REEP5, RPP25, BIRC5,
MRPL3, ADH5, LASP1, CDK1, ZWILCH, KANSL1, ACY1, UQCRH, KAT7, RNF220, SLC39A4, GCSH, EIF4B, NDC1, JTB, COMMD3-BMI1, MEMO1, SLC41A3, SUPT16H, ITPA, CAPN7, PRPF4, TRMT5, SLC25A36, MRPL16,
TNFRSF10B, LY75-CD302, PDHB, PDCD2, GTF2H5, COPZ1, QDPR, CHEK2, MSMO1, PSMA4, TRIM28, TAC4, RFX7, SPOP, DDB1, RPL39, SACS, ITGAE, TIMP1, MCRS1, OLA1, ADIPOR1, PMS1, NME4, CEBPA,
ACOD1, RETREG3, SCYL3, ENDOG, HSPA14, SNX6, UBAP1, PLOD3, CCL19, PEX11B, DIMT1, RPS19, RIOX2, TFB1M, LSM3, ELAVL1, PYGL, TSPYL1, OXLD1, ELF2, GNPAT, COX7A2, RPN1, TRAPPC3, FXN,
PRMT3, NSMAF, ABHD10, LDLRAP1, CDCA3, NOAZFP, EIF1AY, NCAPH, WDR43, BECN1, PFAS, ACTA2, PRKAG1, PIK3R1, VAPA, CTSW, APRT, CNIH1, IFRD2, SMC4, FZD7, MTX1, TMEM168, SNX17, CRYZ,
MPZL1, PUM2, RNF4, MRPL17, STARD7, FAM216A, EAPP, PARP4, MCM6, PCNP, POGK, LDHB, RPS3A, UCHL5, TEX264, ZNF274, LRIG1, KHDC4, ATP5MC3, POLA2, RPLP0, KDM5D, CDCA4, DKC1, POLR3K,
IRAK1, PRKAA1, STX10, AGA, PPP1CC, PDCD6IP, ERAL1, NUSAP1, AKAP8, HNRNPH2, ATP5F1B, PPP4R1, PITRM1, PFKP, RRM1, DENR, SRSF7, TMEM165, ANP32B, NME2, SOAT1, DTL, KDM1A, CSTF3, RPL32,
MAK16, KCTD9, EIF2B1, GPATCH8, EMC6, PPM1D, CENPC, CTSC, USP39, NPM3, RPS27A, NHP2, PUM1, NR1D2, PTDSS1, MTO1, MTHFD1, ACTG1, SLC25A3, BTBD1, PLOD1, GZMK, GTF2E2, ENTR1, SNAPC1,
LIPT1, MGP, VRK1, HNRNPDL, MRPS30, REV3L, TIMM13, CDC23, CCL21, EDF1, FBXO34, RPS23, FBXL5, TUBA1B, SLC75A1, GRPEL1, CTDSP1, COX7C, PAIP1, TEX10, SLK, DDX54, MEPCE, SLBP, RAP1GDS1,
ARL6IP4, CTPS1, RPS8, CENPN, ARMCX6, PPARG, IDE, ACACA, SASH3, ZDHHC3, SRFBP1, EPN2, WDR1, DARS2, IMMT, DEXI, PARP2, WDR41, SF3B3, RTRAF, GET3, YTHDF3, BCLAF1, PTCD3, GSTP1,
RMI1, MED23, TM2D3, FASN, ZBTB38, DAG1, PPIA, MST1R, RPS26, S100A9, NMI, NDUFB2, GINS2, ASAP1, NPC2, PPIE, AATF, NDUFS5, IMPA1, CARM1, POLR2H, FKBP3, ANKRD17, ZBTB11, CAPN2,
TMEM106C, MTIF2, PRDX5, STN1, ATP5ME, SNRPE, INTS12, DPM3, LSM8, RIOX1, RHOA, PYCR1, TM7SF3, TDP1, RPL23A, POLDIP2, ISCA1, ALDH18A1, TSNAX, TBC1D3G, TRIP13, SPRY2, RPS15, IARS1, CH25H,
NPLOC4, CENPU, DDX3Y, MTDH, MAP4K4, ADSL, PSMD6, CBX3, WDR12, ASDURF, RHOT1, AKAP10, PRNP, COIL, WDR82, TMEM185B, MRPL23, OGFRL1, FOXO3, DCPH1, HNRNPR, SIX1, PTGES, MTPAP, GPHRA,
ACSL5, RPL41, HSD17B12, BRIX1, RPS18, TRAPPC12, BHLHE40, SEPHS1, RBBP4, PRPSAP2, VCP, TMSB4X, PCLAF, MNAT1, TMCO1, CEBPZ, REEP4, RPS2, ATF5, FEN1, SMARCE1, PXMP2, GDE1, TOM1L1, R3HCC1,
FAM168B, CMTM6, CST3, CENPA, ZNF185, TLK2, TPX2, RPS27, TOMM20, ASPM, SLC22A5, EXOSC8, PIP4K2A, CNDP2, RLIM, TMEM267, CKAP5, ABCC4, TMEM126B, TSTD2, CSE1L, YME1L1, FBXL4, HMGXB4, RLIG1,
EMC8, TIPIN, CAPZA1, BICD2, NDUFB6, ZNF672, ZNF106, NOP56, MACROD1, NSMF, ETFB, ACYP1, SNRPF, CSTF1, RTCB, NEK7, RPL7A, ESD, FIS1, PPP6C, PRELID3B, NR3C1, HNRNPF, ECPAS, ACP6,
HAUS3, CDC7, RPL30, SKAP2, PRDX1, PSIP1, LDHA, SAMM50, UBA3, S100A11, GMFB, NRIP1, RECQL, SF3B5, MUL1, MRPS15, DIABLO, DPP8, LAMTOR5, UBAP2, RNASE7, SMC5, EEF1A1, CHSY1, RPL14,
PRPF39, RPL27, TRMT11, LAPTM4B, TRIOBP, BOLA1, CUEDC2, RPL19, TMEM33, LOC128031832, CNOT7, DEK, THAP12, CKS2, ENDOD1, SRPX, TMEM258, ARMCX5, KLF10, SLC35D2, RPS4X, CAVIN3, FANCI, GOLGA6L9, RPS13,
U2SURP, APPL1, NOLC1, ILK, PDK3, LUC7L3, RPS17, AFTPH, MID1IP1, ATP5MF, MRPS27, HACD2, TASOR, ALDH1A3, RPS6, SPATA20, NEDD8, MIS18A, CUTC, PDGFA, ANP32E, MYO5C, RCC1L, CD46, STAT3,
RPL39L, NOL11, ZDHHC24, LGALS3BP, SKP1, KIF4A, ARHGAP19, TLE1, NUP43, COPB1, LAMTOR2, MSRB2, SDHC, ERGIC2, SMIM10L1, GALNT15, LANCL1, PIAS3, PM20D1, SSBP1, PHYH, TMED10, NME1, SDR39U1, DHRS7,
PCYOX1L, BCL10, MRPL34, ASAH1, PTGDS, SRMS, BZW1, MED28, HSF2, DHRS4, ZNF443, SLC19A2, CTAGE8, ESF1, C1GALT1C1, MZT2B, MED21, GYG1, SF3A1, COMMD1, HNRNPK, WDR37, PTMA, COX10, NOP16,
GSTA4, EIF2B5, TSPO, PLAC8, PRKCH, RPS10, IBTK, TMBIM6, PABPC3, NR2F2, RPL12, CD63, CCDC59, METTL18, ECHS1, NCOA4, CTTN, RPL11, REV1, GOLPH3, VGLL4, MRPL42, MTX2, DCLRE1A, HLTF,
CD59, P3H4, RNF139, POLE3, RABGGTA, PRKCZ, TBP, ANKRD27, IL13RA2, TOPORS, MIS18BP1, FRG1, EEF1B2, HSPA4L, ATRAID, KPNA2, PSMD10, SOCS5, NT5C, NMD3, RPL9, PRMT5, GMDS, GTPBP6, NDUFA8,
ZBTB35, RPL4, TIMM17B, SMYD2, RPS6KC1, SRRD, CDC42, APEH, POLR2I, ZMPSTE24, TMEM106B, PDS5A, PRUNE1, SKIC3, VPS28, B2M, TTC27, CHCHD3, LPGAT1, FADD, CHMP4B, CKS1B, RXYLT1, CENPX, EIF4E,
HMGN4, TIGAR, UTP3, SET, RBM10, PPP2CA, TTC4, RFC4, PFN1, PHB2, NRDC, ATP6AP2, HNRNPD, TSPAN6, BLOC1S1, KRT10, PCMTD2, DDX46, RFX5, SRSF10, FKBP10, PROCR, LOC128966570, GTF2I, JAK1,
NUDT9, USP22, ICMT, PTPN20, SLC25A2, CLASP2, GNG12, RAB4A, EPHX3, RPLP1, WAPL, HDGFL3, EXD2, COX5B, ARPC5L, TRIM32, SPAG5, SLIT2, TOMM6, DDX5, CD164, HOXC6, WASF2, GTF2H2C, ERBB2
